Dual Micrornas Rest Maturation GSE132154 1
Homo sapiens, Enrichr library RNAseq Automatic GEO Signatures Human

Study: GSE132154
Set type: genes differentially expressed between conditions of a GEO RNA-seq study

Up-regulated or higher (250):
MRC2, NID1, ANXA2, VEGFA, MME, TNXB, TNC, TMSB10, CXCL6, TRIOBP, XPNPEP2, PDE4DIP, G6PD, PGRMC1, FNDC1, FBN1, TIMP3, TXNIP, COL1A2, COL11A1, BNC1, CD248, FBLN2, GAS1, REV3L,
FER1L6, CTSK, PRRX1, PTPRG, FADS2, MGP, PLXND1, LDLR, APLN, ADH1B, CDON, WIPI1, RPL4, FKBP9, THBS2, ADAMTS1, GJA1, CADM3, PODN, AEBP1, PDIA3, COL16A1, SERPINF1, LOXL2, RSPO3,
VASN, PCSK1, ENO1, MEST, MARVELD1, SLC1A5, PDGFRB, PSAP, OSMR, FAT4, ADAM33, EFEMP1, TXN, EEF1A1, CYBRD1, SEMA3A, IGSF10, SPARC, TIMP2, RUNX1, CD55, COL4A2, COL18A1, HTRA3, DAB2,
COL6A2, PDGFRA, SH3PXD2B, CA12, FMOD, LOX, IGFBP5, SPON1, PLOD1, PTPRN, QSOX1, EMILIN2, SSC5D, MGST1, COL5A1, S100A10, IGFBP4, FTH1, LTBP1, MMP14, P4HA2, HMCN1, MARCKS, EGFR, L1CAM,
SERPINE2, MASP1, CD68, CALU, PLPP3, FGFR1, ABI3BP, ANXA1, ANXA5, ASPH, ZFP36L1, TPT1, VIM, POSTN, GALNT15, ACKR3, KLF4, EPAS1, LDHA, SQSTM1, CTSB, ADAMTSL1, LUM, CNOT12, SST,
BCL9L, FGF7, RPLP0, FILIP1L, TGFBR3, LAMA2, GFPT2, FNDC3B, VCAN, AHNAK, DHCR24, DDIT4, EHD2, SH3PXD2A, ANPEP, PDIA6, COL5A3, MMP2, ABL1, FSTL1, CRABP2, MYOF, C1R, LRP1, SASH1,
CCDC80, HMGCS1, AXL, ANTXR1, COL5A2, COL1A1, ITIH5, ITGA5, RPL12, FBLN1, PRUNE2, TFPI, SIX2, IL6ST, NDRG1, APLP2, SCARA5, PABPC1, VGLL3, CLMP, FADS1, CD34, FABP3, LAMC1, SRPX,
LIPA, ENPP2, CD99, FAP, PCOLCE, CACNA1G, ARHGAP21, ALDOA, COL6A1, CREG1, RCN1, FN1, TENM2, SDC3, SCG2, HAS2, FLNA, LGALS3, P4HA1, CCN5, PDE4D, CDR1, ADD3, S1PR3, LRRC32,
COL6A3, MFAP4, NFATC4, NNMT, C3, EPB41L3, C1S, CD44, SLIT3, CRTAP, CAVIN1, SYNPO, S100A6, ITGB1, THBS1, GPNMB, ADAM12, TGFBI, TRPS1, HTRA1, COL3A1, ECM1, ADGRD1, PLTP, FBN2,
B4GALT1, LAMA4, PPL, SVEP1, FOSL2, SERPINH1, RPL39, FTL, COL14A1, SCD, LAMP1, SDCBP, CTSL, BMP1, DCN, FNDC3A, CREB5, NIBAN1, HSPG2, APOE, CES1, ADAMTS2, RCN3, PLXNA4, METRNL

Down-regulated or lower (250):
ABCA3, ABCA7, ABCG1, AC007325.2, ACAP3, ADCY1, ADGRB1, ADGRL3, AGAP3, AGT, AHRR, ANK1, AP2A2, APC2, AR, ARFGEF3, ARRB2, ARSF, ASCL1, ASIC1, ATP1A3, ATP2B2, ATP2B3, ATP8A1, B3GAT1,
BAHCC1, BAIAP2, BAIAP3, BCL2L1, BCL7A, CABP7, CACNA1A, CALM1, CBFA2T2, CCDC136, CCDC85C, CCND2, CD24, CD82, CD9, CDC42EP3, CELF3, CELSR1, CEP250, CERK, CHD7, CHGB, CHRD, CHST8, CIT,
CKB, CLDN5, CLSTN2, CNTN1, CORO7, CRHR2, CRMP1, CST1, CST2, CST3, CUZD1, DAAM2, DGKZ, DISP3, DIXDC1, DLGAP3, DLL3, DMPK, DOCK3, DOCK4, DPYSL5, DRD2, EBF2, EEF1A2, EPHB6,
ETS2, FAIM2, FBXL16, FLNC, FRY, GALNT17, GFRA1, GIT1, GNAZ, GPM6B, GRAMD1B, GRIK2, GRIK4, GSE1, HECTD3, HIP1, HLA-A, HLA-C, HLA-E, HLA-F, HS6ST1, IGF2, IGSF8, INSM1, IQSEC1,
ITGA7, ITGBL1, JAG2, KCNA2, KCNN3, KCNQ2, KIAA0513, KIF13B, KIF1A, KIF5C, KLC1, KLHL41, LGALS3BP, LIPG, LRRN1, LZTS1, MADD, MAGED2, MAP2, MAP2K3, MAPK8IP3, MCF2L, MEGF11, MMP1, MPRIP,
MT-ATP6, MT-ATP8, MT-CO1, MT-CO2, MT-CYB, MT-ND2, MT-ND3, MT-ND4, MT-ND5, MT-ND6, MTATP6P1, MTCL2, MTRNR2L6, MUC6, MYO7A, NAPA, NCAM1, NCAN, NCOR2, NECTIN1, NEFL, NEFM, NEURL1B, NEUROD4, NFASC,
NHERF2, NLRC5, NPPC, NPTX1, NPTXR, NR4A1, NRP2, NRXN2, NTRK2, NTRK3, OLFM1, PACSIN1, PADI2, PARM1, PBXIP1, PCK1, PCLO, PCSK6, PDE2A, PEPD, PEX5L, PGK1, PLEKHA6, PNPLA2, PNPLA5,
PPM1F, PPP1R14C, PPP1R16B, PRKN, PROX1, PTCHD1, PTGDS, PTGER3, PTPRN2, PTPRU, PXDN, RALGDS, RAP1GAP2, RASA4, RASD2, RCAN3, REEP2, RGS16, RHBDF1, RIMS3, RRM2B, SEC11C, SEMA6A, SEPTIN3, SEPTIN4,
SERPINB9, SERPINI1, SEZ6, SFRP1, SH2B3, SLC24A2, SLC25A22, SLC36A1, SLC38A1, SLC6A17, SLC6A3, SLC7A1, SLF2, SNAP25, SNCB, SOX8, SPECC1, SPTB, SSBP3, SSTR1, SSTR2, ST18, STK25, STMN1, STXBP1,
SUN2, SV2B, SYNDIG1, SYT11, SYT4, SYT7, TAP1, TCIRG1, TEF, TMCC2, TMEM132A, TNS3, TPPP, TRBC2, TSPAN17, TSPAN5, TTYH2, TUBB3, TULP4, UNC5A, VOPP1, XBP1, ZBTB7C, ZDHHC22, ZMIZ1
